CPC004 VCAP 6H-bepridil hydrochloride-10.0
Homo sapiens, Enrichr library LINCS L1000 Chem Pert

Set type: genes differentially expressed after treatment with a drug or compound
Resource: https://clue.io/

Up-regulated or higher (28):
- DNAH3 (dynein axonemal heavy chain 3)
- RAD50 (RAD50 double strand break repair protein)
- ZNF629 (zinc finger protein 629)
- ABCC2 (ATP binding cassette subfamily C member 2)
- TCF20 (transcription factor 20)
- AP2S1 (adaptor related protein complex 2 subunit sigma 1)
- IFT122 (intraflagellar transport 122)
- BNIP3L (BCL2 interacting protein 3 like)
- CYP2A7 (cytochrome P450 family 2 subfamily A member 7)
- PRPF18 (pre-mRNA processing factor 18)
- ATP9A (ATPase phospholipid transporting 9A)
- SLC11A2 (solute carrier family 11 member 2)
- EID1 (EP300 interacting inhibitor of differentiation 1)
- CALM1 (calmodulin 1)
- MVB12B (multivesicular body subunit 12B)
- BCKDHB (branched chain keto acid dehydrogenase E1 subunit beta)
- PAX8 (paired box 8)
- ZNF862 (zinc finger protein 862)
- IDH1 (isocitrate dehydrogenase (NADP(+)) 1)
- GPATCH8 (G-patch domain containing 8)
- APAF1 (apoptotic peptidase activating factor 1)
- BAZ2A (bromodomain adjacent to zinc finger domain 2A)
- GNL3L (G protein nucleolar 3 like)
- JMJD7 (jumonji domain containing 7)
- AOX1 (aldehyde oxidase 1)
- DYRK1A (dual specificity tyrosine phosphorylation regulated kinase 1A)
- AKR1C1 (aldo-keto reductase family 1 member C1)
- HRH3 (histamine receptor H3)

Down-regulated or lower (47):
AASS, ABCF2, ACLY, ADAM18, ALOX5AP, APMAP, ATP2B3, BAHCC1, BBS10, BRAP, CCDC85B, CDC14B, CEND1, CLINT1, COL4A3, CTDP1, CUL9, CYCS, DOCK6, DPY19L2P2, DTNA, EIF3M, ENPP1, FLJ42627, GFAP,
GOLT1B, HAVCR1, HFE, HLA-DRA, ICAM1, ITCH, ITGA8, KATNA1, KCNA3, KCND3, NEU2, NR0B2, NRSN2, PRPF4, RBKS, TBC1D1, TMEM230, TOX4, USP15, WWC2, ZSCAN18, ZSCAN2
